# U-18666A

Organism: Homo sapiens
Source: Enrichr library LINCS L1000 Chem Pert Consensus Sigs
Set type: genes differentially expressed after treatment with a drug or compound
Resource: https://maayanlab.cloud/sigcom-lincs/#/Download

Up-regulated or higher (248):
ACSL3, MSMO1, HOPX, CLDN3, WDTC1, ALCAM, CDC25B, TNC, EIF1AY, TMEM135, SRPX, AADAC, SCUBE2, PPP1R3C, FDFT1, PTN, LBR, EBP, WLS, MME, LGALS3, ALDH1A2, ANXA3, VAMP1, CCNG2,
RAB40B, POF1B, FXYD3, FDPS, STXBP1, ITGA6, IGFBP2, PANK3, ZBTB18, SCNN1A, LGR5, SYT1, SERPINA1, SPP1, AGR2, ERG28, PNPLA3, ZFP36L1, DCLK1, SCML1, MS4A1, CYB5A, FUCA1, MARCKSL1, MYBPC1,
SERINC5, TMEM97, CD52, ECM1, PTPRE, MREG, PPM1H, OSBPL10, SLC44A4, CHI3L1, EMP1, ARHGEF3, FCGRT, LDLR, HMGCR, ALDOC, CYP1B1, LEF1, OSR2, CPA3, NTS, CEACAM5, INSIG1, ABCC5, GSTA4,
IFI30, QPCT, PPP3CA, CDK19, TMEM41B, MVD, CRYM, CHRDL1, PALLD, LGALS1, NEU1, ELOVL5, RAMP1, CETN2, SPON2, GSN, CD99, S100A10, INSIG2, ACLY, DUSP4, GDF15, PIK3C2A, FASN, DHCR24,
TSPAN8, IDI1, FADS3, AZGP1, SLC9A6, TRIB2, FADS2, CH25H, TFF3, ANKRD10, PPL, APOD, CD46, EFR3A, ABCC4, CRCT1, TM7SF2, SERPINB9, HBB, NPY, VCL, ME1, POR, FADS1, SORL1,
FABP4, DRAM1, PLD3, MAFB, LPIN1, EHD3, SIGLEC15, SREBF2, MMP12, TBC1D8, PERP, TBC1D9, SC5D, HMG20B, NPC1, SPTBN1, RDH11, CST1, GMPR, ELOVL6, SLC2A6, HMOX1, SPRY2, S100P, HMGCS1,
TUBB2A, KRT15, LIPG, NRGN, FASTKD5, RNF43, NTRK2, PLA2G7, PACSIN2, DPP4, PLA1A, CD9, RAP1GAP, NKX3-1, TBC1D4, GM2A, SCEL, FN1, SLC19A2, RAB5B, SORD, HEXB, PBXIP1, CRYBG1, CLIC3,
ANXA2, FZD5, COL14A1, CHAC1, TACSTD2, MLPH, ALDH1A1, KDM5D, ACAT2, TJP2, IRS2, GPD1L, FGF13, SULT2B1, ATP2A2, LRIG1, FBLN1, GEM, CYP51A1, NSDHL, DES, ATP2B1, SQSTM1, PLEKHF2, SLC12A2,
SFRP1, G6PD, RPS6KA2, LSS, SVIL, FMO5, SLC38A6, TBX3, TGFBR2, HSD17B7, ZNF185, TGM2, SOX9, APLP2, TUBA1A, CSTB, TM4SF1, SLC30A1, VAT1, CTSK, CST3, ATP6AP1, SQLE, PLCB1, PAX5,
PFKM, CALCOCO1, CERS4, MTCL1, ABHD4, IDH1, ACACA, DBI, TOX3, FKBP1B, KLK3, RPS4Y1, AKR1C3, ACSL1, NPAS2, ALOX15B, CDH1, DHCR7, SCD, DPYSL2, IL1RN, NPC2, MSMB

Down-regulated or lower (246):
POP5, C1QB, LAIR1, CRK, RCAN1, COX10, SELPLG, NOTCH3, ELANE, SRPRB, PRDX4, ADGRG6, DYNC1LI2, CHEK2, PRTN3, INAVA, SEC24D, ANKRD11, INSM1, XPO7, CHGB, C1QA, CLEC2B, KIF14, MS4A12,
ZBTB38, RAD23A, KCNJ16, DDX21, ZIC1, HSPD1, GOLT1B, SETD6, HNRNPAB, TNFRSF21, MMP8, SLC25A24, PLK1, DNPH1, CD14, PABPC4, TDO2, ANK3, NME1, PCK1, SRP72, GALNT14, CA2, KYNU, GCLM,
PPP2R5E, TSR1, RSL1D1, GDI2, AKIRIN1, LAMB1, ASPA, FTO, TMEM176B, ANP32B, CTPS1, BACE2, PUM3, HLA-DQA1, TMEM45A, CRYBG3, HCLS1, FMO1, MYL9, ZFPM2, SPATS2L, TRIP13, ADM, OGFOD1, MX2,
NR2F6, GRWD1, PPP1R14B, CEBPZ, AHSA1, TMEM223, OBSL1, TFPI2, PCNA, RHOBTB3, HMMR, SCAF11, MANEA, TXNDC15, TXNDC9, UGT2B17, NETO2, GFPT2, EFHD1, CBFB, NBN, RBM34, P3H2, MT1F, TCP1,
EIF5, ADGRL2, ACTA2, FAM114A2, PFN2, TPRKB, ANXA10, PGAM1, SLC4A4, CTSG, AKR1B10, MTHFD1, YRDC, CLTB, TASOR2, PIM1, XAF1, MRPL35, COQ9, LCP2, CXCL8, CRABP1, THBS2, CP, AKT3,
SLC2A5, ALOX5AP, DPYD, CA12, CLCA1, PRAME, PODXL, ADH1C, ZC3H14, CSNK1A1, PHACTR2, FCGBP, CYREN, ENPEP, PIGK, MIS18A, CDH2, YWHAE, MPPED2, POLR2I, GCG, SAMSN1, GOLGA8A, MBP, ISYNA1,
FKBP14, TOR1A, SCG2, CNOT7, HSD11B2, UBE2E3, NOL3, TWIST1, CYBA, SRBD1, MAB21L1, CREB1, IGFBP1, IPO13, POSTN, CRYAB, AQP8, IVNS1ABP, PBLD, RXYLT1, TENT5C, CA4, STEAP3, CFH, YIPF5,
PIMREG, BEX1, COL3A1, PLCL2, SFXN1, PDGFD, TYMS, MGP, GOLGA8H, SULT1A2, TOX, ISG20L2, POLR1E, TENT5A, GBA3, RARRES1, AZU1, UCK2, RUVBL2, TREM1, SLC39A14, ZG16, NID2, MRPS18B, SLC26A2,
FKBP11, LOX, GNAI1, HSPA5, ARHGDIB, PEG3, ACAA2, CCT5, PLOD2, YME1L1, ANGPTL4, AK2, TAGLN, PLK2, HDGF, MTMR2, HSPA13, CREB3L2, LTF, ATP8B4, HPRT1, ALDH8A1, ARHGAP15, RGS5, CNPY3,
NIP7, KLF9, ADGRF5, OXA1L, CBS, ASS1, TMED9, DEK, SERPING1, IGFBP5, KRT19, DKK1, PRKACB, MDFIC, OXTR, FNDC3B, SSR1, HSP90AA1, TMEM176A, ME2, PTPN7
